Organism: Homo sapiens
Source: Enrichr library Table Mining of CRISPR Studies
Set type: hits from tables of published CRISPR screens

Genes (27):
MAPK1, RHBDF2, GOPC, TNFRSF10B, YWHAE, TRIM26, RPS6KA3, FRMD8, LIN7C, YWHAQ, VAMP7, YWHAH, PPP1R15B, LGR4, YWHAZ, KIFBP, RAP2B, SEC11C, ADAM17, SFN, MAPK3, YWHAG, YWHAB, KPNA4, SEMA4F,
NUP50, TUSC3

Gene list: Adjusted values al et listed, PMC6042961 (Table1)
Study: PMC6042961
